Set: CPC007 A549 6H-psh 023-10.0
Species: Homo sapiens
Database: Enrichr library LINCS L1000 Chem Pert
Set type: genes differentially expressed after treatment with a drug or compound
Resource: https://clue.io/

Up-regulated or higher (46):
- GDI2 (GDP dissociation inhibitor 2)
- ST3GAL6 (ST3 beta-galactoside alpha-2,3-sialyltransferase 6)
- MAPK1IP1L (mitogen-activated protein kinase 1 interacting protein 1 like)
- REEP4 (receptor accessory protein 4)
- ARHGEF6 (Rac/Cdc42 guanine nucleotide exchange factor 6)
- EPS8 (EGFR pathway substrate 8, signaling adaptor)
- NQO2 (N-ribosyldihydronicotinamide:quinone dehydrogenase 2)
- QTGAL (queuosine-tRNA galactosyltransferase)
- PKP3 (plakophilin 3)
- WIPI1 (WD repeat domain, phosphoinositide interacting 1)
- NPBWR2 (neuropeptides B and W receptor 2)
- MNAT1 (MNAT1 component of CDK activating kinase)
- DNMT3L (DNA methyltransferase 3 like)
- AKR1C2 (aldo-keto reductase family 1 member C2)
- SNCA (synuclein alpha)
- RPL18 (ribosomal protein L18)
- RRP1B (ribosomal RNA processing 1B)
- C2CD5 (C2 calcium dependent domain containing 5)
- ASAP2 (ArfGAP with SH3 domain, ankyrin repeat and PH domain 2)
- CBLL1 (Cbl proto-oncogene like 1)
- PNLIPRP2 (pancreatic lipase related protein 2 (gene/pseudogene))
- CYP2W1 (cytochrome P450 family 2 subfamily W member 1)
- PMP22 (peripheral myelin protein 22)
- ADH5 (alcohol dehydrogenase 5 (class III), chi polypeptide)
- EPN2 (epsin 2)
- ASRGL1 (asparaginase and isoaspartyl peptidase 1)
- ITGB3 (integrin subunit beta 3)
- BBX (BBX high mobility group box domain containing)
- NR2F6 (nuclear receptor subfamily 2 group F member 6)
- PHKB (phosphorylase kinase regulatory subunit beta)
- FRS3 (fibroblast growth factor receptor substrate 3)
- XK (X-linked Kx blood group antigen, Kell and VPS13A binding protein)
- TBC1D1 (TBC1 domain family member 1)
- BCAR3 (BCAR3 adaptor protein, NSP family member)
- AGL (amylo-alpha-1,6-glucosidase and 4-alpha-glucanotransferase)
- HTR2C (5-hydroxytryptamine receptor 2C)
- CETN3 (centrin 3)
- PMPCA (peptidase, mitochondrial processing subunit alpha)
- RFX1 (regulatory factor X1)
- C5 (complement C5)
- ZNF10 (zinc finger protein 10)
- ARHGAP28 (Rho GTPase activating protein 28)
- DPT (dermatopontin)
- APOOL (apolipoprotein O like)
- CCL25 (C-C motif chemokine ligand 25)
- NPEPL1 (aminopeptidase like 1)

Down-regulated or lower (31):
ITIH4, SCRN1, IER3IP1, SPR, ANK2, CALU, CINP, GBX2, EPAS1, HADHA, CDC14B, CUL9, BUB1, ERAP1, ADAP1, CEP164, ENPP1, FN1, CACNA1I, ITCH, GTF2E2, PFKL, EFCAB11, NRF1, AHCYL2,
GRB7, ANO2, TNFRSF4, HLA-DRA, TLE1, TMEM230
